Organism: Homo sapiens
Source: Enrichr library LINCS L1000 Chem Pert Consensus Sigs
Set type: genes differentially expressed after treatment with a drug or compound
Resource: https://maayanlab.cloud/sigcom-lincs/#/Download

Up-regulated or higher (248):
DPM2, EPN2, CDA, VNN1, CCNE1, MCM10, AKAP12, FAM107A, IGFBP6, NES, AZGP1, NT5DC2, NME1, ME2, RRS1, IFI44L, SLPI, IFI27, SPON1, ID1, OASL, PLCG1, TMEM47, AGPAT2, ZNF586,
CANT1, TNNC2, S100A12, CRCT1, NPR3, FABP5, SERPINA6, TUBB4B, PTGER2, CSRP2, ZDHHC11, CKM, ARG1, RBPMS, MYL2, PIEZO2, TMPRSS2, HERC5, PRR5, SLC2A5, KDELR3, TNNT1, SORBS1, SYNM, BST2,
CCND1, LPL, SFRP1, MB, SIGMAR1, ERAP2, RAB11FIP1, CHEK1, EREG, STK17A, FAM216A, GPX1, CIAO2B, TNNC1, SERPINB3, CLTB, SLC4A4, ALDH3B2, KLF6, HERC6, NFIB, INPP5A, FSD1, SPINK5, EIF5A,
PTGIS, PLA2G2A, F12, IMPA2, SLC1A1, C7, STAP2, AK1, SLN, ENDOD1, CAVIN1, TRIM14, LYPLA1, GUK1, CYB5A, SLC19A1, TMEM100, CENPX, NHERF1, MAP7, TMEM50B, PRMT1, MRPS12, FGFBP1, MFAP4,
SRPX2, ID3, ALOX15B, TSPAN7, PCTP, ETS2, MYL1, TARP, NUP85, GPM6A, PAICS, PCOLCE2, EPHA3, STK10, MAGEA6, AHNAK2, NAT1, AK4, CORO1C, S100A9, MRPL23, XAF1, NUP93, KLK3, PBK,
ICAM3, IFRD2, NUP62, FNBP1, ACAT1, ACKR1, PWP2, MSRB2, IDH3A, PDZD2, SLC16A1, ADGRL2, CXCL14, PDLIM2, GART, HNRNPM, HSPA8, TMEM14A, LRRN3, GGH, TTN, COL4A6, PFKFB3, ARPC1B, GOLIM4,
ISG15, RCN1, SLC39A4, ELAVL1, SRPX, PON3, MRPS7, OAS1, PUDP, CRYAB, PXMP2, ACKR3, CA12, CCDC86, WWC1, FHL1, NDUFB2, NUTF2, PIP4K2B, RCAN2, EXOSC4, SHMT1, MGLL, CFD, GPX3,
BOP1, CEACAM1, ADRB2, ANKS1A, MYBL2, LAMA2, CDC123, ADGRE1, JPT1, DSC2, MX1, IFIT1, PLAC8, KLF9, ETFB, F2RL1, KRT14, PTX3, HMOX2, F2R, DMD, ANGPT1, CELF2, LRRC59, EIF4G1,
FKBP5, ACTA1, CYP2J2, ITSN1, DEFB1, ADA, DPYSL2, SERPINE1, MYBPC1, MAGEA12, UBE2G2, DBN1, MAGEA3, GINS2, SELENOW, SRM, NOP16, AKAP1, SLC26A2, ESRP2, PRMT5, CRK, THBS4, DPT, SERPINB6,
CBS, MALL, EPHA1, SCEL, TLR4, KHDRBS3, KPNA2, IFI44, CACNA2D2, FXYD1, HRAS, NFATC3, FBLN5, MARCKS, HSPB8, SRSF1, RUVBL1, BCHE, IFITM2, POLR2F, GUCY1A1, KLK2, AGPAT5

Down-regulated or lower (247):
CCNE2, HAT1, HLA-DOB, SH3BGRL, KYNU, AUH, VEGFA, TRAPPC3, ARID1A, CXCR5, LTF, WNT5A, ZFP36L1, JAG1, SERPINI1, HSPA13, SCD, HSPA1A, FIG4, SH3BP4, FTH1, CSAD, ZNF451, IGSF1, LCN2,
NUPR1, NEU1, HERPUD1, TDP2, FST, GABRP, HHEX, CD4, MTMR11, GSAP, RPS4Y1, CLCN4, CFB, CDKN1B, MPPED2, PSPC1, LGR5, SH3YL1, ARIH1, ATF3, MMP9, KRT23, PLAU, SIRT1, CTSK,
COPS7A, CA2, COG2, HMGB2, PLEKHF2, A2M, PMP22, VEGFC, RNF19B, COL11A1, KCNJ2, JUND, PLXNC1, ZFPM2, TRIM2, TPSB2, ENO2, ATP6V1D, TNFRSF17, SPP1, GULP1, GREM1, MICU2, PLPP3, CD55,
MAN2A1, FGB, SRGN, REG1B, CENPU, BASP1, FGG, CST1, BAZ2B, CHIC2, CLMN, TOX3, CXCL8, KRT19, AKR1C3, CHN2, CRABP1, SERPINE2, CAV2, HEXA, PHF11, EIF2AK3, MICU1, TXNL4B, SAT1,
COL15A1, BHLHE41, VCAM1, TM4SF4, MYO1D, SQSTM1, GRIA2, ISCU, KDM7A, CD79A, JARID2, CYBRD1, SLC38A6, SPINT2, PDE8B, IDO1, CD44, DCSTAMP, HK2, NUSAP1, IRS1, WWOX, KAZN, TGFBI, ODR4,
ZC3H12A, TRIB2, GALNT3, IPO13, CCDC69, JUP, JUNB, SEMA3C, AGR2, SERPINA1, LHFPL2, DNAJC12, KLHL2, POU2AF1, CXCL13, LHPP, RNF6, SCPEP1, TMX4, DNAJB9, KCNJ16, ZFAND6, EPHX1, IGFBP5, TM9SF3,
FZD6, EPS8, KCNN4, SS18L1, RNF5, GALC, ABHD4, FGFR2, KYAT3, PLS1, TM6SF1, BAMBI, AMOTL2, RFNG, HNMT, CYP27B1, BTG1, SLC6A14, CTNND1, DLK1, UVRAG, CLCN3, ADGRG1, S100P, MOSPD1,
SLC7A11, DYNC1I1, CCPG1, CEBPB, HMOX1, PTGER3, PLXND1, GDF15, SRRM2, GNAS, FBP1, CHRM3, PAK1, ALG5, VTCN1, NUP58, CXCL2, SALL1, DENND1B, DNAJC6, PLAAT3, RAB13, IRF2, GPNMB, PRP4K,
UBE2E3, AMIGO2, WDR7, ADAMDEC1, MMP12, ITGAV, RSRP1, REG1A, UCP2, TGFA, BLNK, AKR1C1, LYZ, CHI3L1, CD200, ITFG1, ATF4, IGFBP4, VAMP1, MAP2K5, CDKN1C, KLF4, SHTN1, AKR1C2, CYP1B1,
SOX9, SOD2, HS2ST1, CD40, CLEC4A, CSGALNACT2, MMP7, PHF1, DDIT3, MAZ, ST18, RNF128, ANKRA2, NTS, TPSAB1, ALDH1A1, QPCT, PBX1, SHISAL1, GREB1, IRS2, CXCL1

Gene list: Tropisetron
